# Prdm1 Inhibits Colon Organoids GSE101668 2

Organism: Homo sapiens
Source: Enrichr library RNAseq Automatic GEO Signatures Human
Set type: genes differentially expressed between conditions of a GEO RNA-seq study

Up-regulated or higher (250):
ABCE1, AC007192.4, AC013461.1, AC113404.1, ACTR2, ADGRG6, AMD1, ANKRD12, ANP32E, AP1S2, ARHGAP29, ARL5A, ARL5B, ASCC3, ASF1A, ASNS, ASPM, ATP11B, ATP2B1, ATP2C1, ATRX, B3GALNT1, BAG2, BCLAF1, BDP1,
BIRC3, BLOC1S5-TXNDC5, BMI1, BTBD1, C2orf69, CAB39, CAPN7, CAPZA2, CARNMT1, CAV1, CBX3, CCNC, CCNG1, CD2AP, CGGBP1, CHORDC1, CISD2, CKAP2, CLIC4, CMPK1, COMMD8, CPNE3, CRYBG3, CRYZ, CTD-2132N18.3,
CTD-2574D22.6, CUL4B, CUL5, CYCS, DCBLD2, DCUN1D1, DEK, DEPDC1, DESI2, DNAJB4, DNAJC10, DPY19L4, DR1, DSCC1, DUT, DUXAP9, EDEM3, EFR3A, EIF1AX, ELOVL7, ERBIN, ERI2, ERO1B, EXOC5, FAM171B,
FAM199X, FAM91A1, FOXN2, GLS, GMFB, GNG12, GOLGB1, GPR180, GTF2A1, GTF2H2B, GULP1, HMGB1P5, HSPA13, IBTK, IKBIP, IKBKGP1, IL6ST, IPO11, ITGAV, JMJD1C, KIAA1143, KIF20B, KITLG, KLF10, KRR1,
LARP4, LBR, LRRC40, LRRC58, LYPLA1, MANEA, MAP3K2, MARCHF7, MBNL1, MCMDC2, MED13, MICOS10-NBL1, MIER1, MT-ATP8, MTCO1P40, MTRNR2L1, MTRNR2L12, MTRNR2L6, MTRNR2L8, MYBL1, MZT1, NAA15, NAA25, NAA50, NAMPT,
NAV3, NBN, NEK7, NME1-NME2, NOC3L, NR1D2, NRAS, NUCKS1, NUDT21, OSBPL8, OSGIN2, PAFAH1B2, PALS2, PAQR3, PAXBP1, PCLAF, PCNP, PDP1, PKN2, PLSCR1, PM20D2, PNPLA8, PPAT, PPP1CB, PPP2R5E,
PPP4R2, PREPL, PRKAA1, PRPF39, PRPF40A, PTPRG, QSER1, RAD17, RALA, RANBP2, RAP2A, RB1, RB1CC1, RBM27, RHOBTB3, RLIG1, RMND5A, RNF138, RP11-298I3.5, RP11-598P20.5, RP11-603J24.9, RP13-1032I1.10, RP13-582O9.6, RPL21P75, RPRD1A,
RRM2B, SCYL2, SEC62, SEH1L, SGMS2, SLC25A24, SLC25A36, SLC38A1, SLC38A2, SLC39A10, SLF1, SMC4, SMCHD1, SNRNP48, SP3, SPAST, SPCS2, SPTSSA, STAG2, STK38L, STX7, TAF2, TASOR, TAX1BP1, TBL1XR1,
TFAM, THAP5, THOC2, TIPRL, TMED5, TMED7, TMEM123, TMEM126B, TMEM165, TMEM170A, TMEM263, TMEM38B, TMTC3, TMX1, TPP2, TRA2A, TRIB1, TRIM2, TSLIG3B, TWF1, U2SURP, UBE2K, UBE2V2, UBE2W, UBE3A,
USP1, WDR36, XPO1, XPOT, YES1, YTHDF3, ZBTB21, ZC2HC1A, ZDHHC20, ZDHHC21, ZFP30, ZFYVE16, ZMPSTE24, ZMYM4, ZNF100, ZNF146, ZNF148, ZNF217, ZNF24, ZNF254, ZNF37A, ZNF518A, ZNF638, ZNF770, ZWILCH

Down-regulated or lower (250):
ABCA2, ABHD17A, AC005943.2, ADISSP, ADRM1, AGPAT2, AGRN, AKT2, AL135787.1, AMDHD2, ARFGAP1, ARHGAP45, ARHGDIA, ARL2-SNX15, ARVCF, ASMTL, ATAD3A, ATAD3B, ATN1, BAD, BBLN, BCAM, BCAR1, BCAT2, BCL2L2-PABPN1,
BOP1, BRAT1, BRF1, BSG, BTBD2, C19orf25, C1orf159, CAMSAP3, CAPN15, CCDC124, CD320, CDT1, CEP170B, CH17-431G21.1, CHERP, CHLSN, CHPF, CHTF18, CLCN7, CLUH, COL6A1, COPE, CORO1A, CORO1B, CORO7-PAM16,
COX8A, CPSF1, CTBP1, CTD-2319I12.10, CTSD, CYB5R3, CYBA, DBN1, DCAF15, DDX49, DDX54, DGCR6L, DGKZ, DPP7, DVL1, DYNC2I2, E4F1, EDC4, EGFL7, EPN1, EVPL, FAAP100, FAM174C, FASN, FBRSL1,
FBXW5, FGFR4, FKBP8, FLNA, FSCN1, FZR1, GAA, GIPC1, GNB2, GPAA1, GPC1, GPX1, GRAMD1A, GRN, GTPBP6, GUK1, H2AX, H3P6, HIP1R, HSF1, HSPBP1, INF2, INTS1, JAG2, JMJD8,
KIF7, KIFC3, KLHL17, LAMA5, LENG8, LLGL2, LMF2, LMNB2, LONP1, LRFN4, LRP3, LRPAP1, LRWD1, LSR, LY6E, MAP1S, MAP3K11, MBD3, MCRIP1, MDK, MED16, MED24, MFSD12, MGRN1, MIF,
MLST8, MPG, MROH1, MRPL28, MRPL41, MYBBP1A, MYH14, MZT2A, MZT2B, NAPRT, NBL1, NCLN, NDOR1, NDUFA11, NDUFB7, NDUFS7, NDUFS8, NELFB, NOC2L, NOP53, NOTCH1, NTMT1, NUBP2, OGFR, OPLAH,
PAK4, PAXX, PDLIM7, PGAP6, PHRF1, PIDD1, PIEZO1, PIGQ, PITPNM1, PITX1, PKD1, PKMYT1, PKN3, PKP3, PLXNA1, PLXNB2, POLD1, POLR2E, POLR2L, POLRMT, PPP1R16A, PRRT4, PTGES2, PUF60, R3HDM4,
RAB40C, RAC3, RAVER1, RBM38, RECQL4, REXO1, RHOT2, RHPN1, RNF126, RNH1, RP11-1212A22.1, RP11-958N24.1, RPLP1, RPUSD1, RTN4R, RUVBL2, SAPCD2, SBNO2, SCRIB, SF3A2, SGTA, SH3GL1, SHANK3, SHKBP1, SIVA1,
SLC25A10, SLC25A22, SLC25A39, SLC25A6, SLC38A10, SLC52A2, SLC75A1, SLX9, SNAPC4, SPNS1, SPTBN2, SREBF1, SSBP4, ST6GALNAC4, STRN4, TBL3, TCIRG1, TEDC1, TELO2, TIMM13, TMC6, TMEM132A, TMEM161A, TMEM201, TMEM259,
TMUB1, TNK2, TNS4, TONSL, TP53I11, TP53I13, TRAPPC5, TSC22D4, TSPO, TTYH3, TUBB3, TUBB4B, UBALD1, UBE2S, UBXN6, VWA1, WDR18, WDR62, WIZ, WNK2, ZACN, ZBTB45P2, ZNF598, ZNRD2, ZYX

Study: GSE101668
